Set: BE-07-IS45_10uM
Species: Homo sapiens
Database: Harmonizome dataset NIBR DRUG-seq U2OS MoA Box Gene Expression Profiles
Description: Dose=10uM, Antalarmin, CRHR1 antagonist targeting CRHR1 (Novartis, 177990)
Link: https://pubchem.ncbi.nlm.nih.gov/compound/177990
Set type: drug perturbation
Association: gene-drug perturbation associations by differential expression of gene following drug perturbation
Measurement: gene expression by RNA-seq

Increased expression (16):
- RPS16 (ribosomal protein S16)
- DAD1 (defender against cell death 1)
- VPS4A (vacuolar protein sorting 4 homolog A)
- GAPDH (glyceraldehyde-3-phosphate dehydrogenase)
- TRAP1 (TNF receptor associated protein 1)
- NEURL3 (neuralized E3 ubiquitin protein ligase 3)
- TKTL1 (transketolase like 1)
- MT2A (metallothionein 2A)
- MYL2 (myosin light chain 2)
- PPIH (peptidylprolyl isomerase H)
- RPS3 (ribosomal protein S3)
- SPCS1 (signal peptidase complex subunit 1)
- RPLP0 (ribosomal protein lateral stalk subunit P0)
- KIFC3 (kinesin family member C3)
- RPS18 (ribosomal protein S18)
- UPP1 (uridine phosphorylase 1)

Decreased expression (5):
- UBA52 (ubiquitin A-52 residue ribosomal protein fusion product 1)
- JPT1 (Jupiter microtubule associated homolog 1)
- MAB21L4 (mab-21 like 4)
- ZNF740 (zinc finger protein 740)
- MAGED1 (MAGE family member D1)
